Vortioxetine
Homo sapiens, Enrichr library LINCS L1000 Chem Pert Consensus Sigs

Set type: genes differentially expressed after treatment with a drug or compound
Resource: https://maayanlab.cloud/sigcom-lincs/#/Download

Up-regulated or higher (241):
SETD6 APOM ENTPD1 CD9 COG7 ZNF652 PGD HSD17B8 NFIB RAB25 PRKCH MYLIP EMP1 CAPN3 CD52 SLC16A1 SSR3 CADPS2 IGFBP5 UBL5 CST7 FOXG1 RHCG IL1RN CD8A
KDM3A SERPINB6 AP1S1 PDP1 LIPG MSRA RARRES1 CLDN7 ATRN NPTX1 DAZAP2 NPC2 CTSB EHF CPVL MMD ICA1 GRB7 TM7SF2 PALLD BPHL CKB CSTA ALDOC MMP12
SVIL FGFR4 SCD OLFM4 ASRGL1 EAPP HMGCS1 CDC42 CRISP3 IGFBP2 SERPINA1 F2R NPY CARMIL1 TOX3 MAP2K6 ECI2 HSBP1 SERPINA3 HSD11B2 GCA TRIB2 CD59 KRT5 SORD
ZKSCAN1 SPTSSA CYP1A1 E2F2 MAL NUDT4 PEX11A SPARC ANXA1 PRKCB NFATC3 AGPS ASPH S100A7 RDH11 LTF PAN2 AIF1 SORBS2 ADD3 CALML4 SORL1 CIAO3 CTSC FYB1
SPRR3 CDH1 TNC LZTS3 MAF IQGAP2 BSPRY ST14 GSTO1 CAMK2N1 UBE2E3 CALD1 IL17RB THYN1 MSMO1 CRYL1 CXADR YWHAZ LY75 ACE2 ALDH5A1 MMP9 MDK MAFB IDH1
SHTN1 MGP ACTN1 BCL11B CAPRIN1 HSP90AA1 PCYOX1L ITGA6 SIRT3 NT5E CD8B CYBB CLDN8 LGALS3 HACD1 AK4 EYA2 INSIG1 CNN3 ATXN1 ABLIM1 ITGB3 RETN ARL6IP5 IDI1
TMEM230 VIL1 ALDH1A3 RAD23B NRN1 S100A2 SDHAF3 AMACR TACSTD2 ZNF266 STEAP1 ITPR1 DPEP1 ID4 GGH TARBP1 MYH11 TREM1 TGFBR2 PLAU IL2RG CYP51A1 SPP1 DDX5 MAPK13
AP1S2 ENO2 ACP6 MPO MLF1 SORBS1 MEX3D MGAM KRT13 TSPAN8 GJB1 ERAP2 LMO4 PPM1H SERPINI1 TUBB2A SMAD1 DEFB1 FABP1 PLOD2 DIRAS3 PNRC1 PLGRKT PLS1 CTSZ
SLC15A2 DACH1 SATB2 ERO1A RNF167 ACTA2 CYB5B PADI2 TUBA1A MSX1 HS3ST1 GALNT12 PLN CD3D SELENOP GALNT3 EIF2S3 CLEC5A CKS2 GNAS GPX1 RNF128 IRF6 LEFTY1 SPOCK1
ESRP1 CDH3 EIF5 CEACAM1 SKAP1 CTTN FUCA1 CDK14 TERF2 LYST TBL1XR1 SOX9 NELL2 MYCL IER3 PI3

Down-regulated or lower (246):
ZNF217, KRT7, DAAM2, GJA1, MUC5B, ARNT2, SDHA, CHAC1, PTPRC, ADGRF5, CNPY3, SDC1, DLC1, PIEZO2, IRAK1, MRPS30, EXOC3, WASHC5, EMP2, ATP2A3, NOTCH2NLA, ASS1, SLC39A14, ACADVL, TIMP1,
PLXND1, RFTN1, MAP3K7CL, DNAJA3, ANXA4, NPTX2, CD38, AQP1, OBSL1, MTCL1, SEC24A, TNS3, COL2A1, SYNM, S100A8, PPP1R3C, AOX1, KDM5D, RGS16, FUT1, COL16A1, P3H2, FAM13B, PARP12, FBN2,
PSMD2, IRS1, TXNDC9, TTC39A, VCAM1, TK1, EIF1AY, FRZB, PGC, PELI1, TM9SF3, PLEKHM1, BASP1, BST2, LAMP5, PFKM, CD40, MFAP2, ID1, SORBS3, MGLL, SRD5A1, EN1, IMPA2, EXT1,
MX2, C4BPA, CP, PLAAT3, TENT4A, NNMT, MN1, PXDN, ORC1, LRRC41, SLC38A1, AMIGO2, TNNT1, EHD2, RND3, SHB, RTN2, STUB1, DNAJB6, PLAC8, AZGP1, HPGD, KCTD9, ADCY9, MGRN1,
RAB8A, GUSB, HABP2, PAPSS2, DHRS2, SLC4A4, ALOX15B, ALDH2, FGA, ZEB1, SNX7, TXLNA, GNA15, IGFBP1, TIMM9, MEST, TGFB1, PPARG, LEPROTL1, RCAN2, PPIF, DCN, TMEM70, CLGN, SLC35D1,
SDF4, ANGPTL2, SLC12A7, BHMT2, ZHX2, NDUFV1, CFH, DOCK9, LY6E, TFF1, NOTCH1, MMP2, ELF4, ADGRG2, LPCAT1, PDGFRA, COL4A3, MTRR, GPER1, PDZD2, AKR7A2, CASP10, UCP2, NAT1, CTSE,
ACSL1, NID1, CCNE1, NR3C1, CXCL14, L1CAM, ADGRG6, FGG, SLC43A3, CLEC3B, SCRG1, CGA, PCSK6, MMP1, CHST15, ISYNA1, CRISPLD2, CALML5, ODC1, PDGFRL, ORM1, MYBPC1, NID2, PTX3, SCUBE2,
ADIRF, LGALS3BP, NEFH, MT1M, DPP4, BGN, TNFRSF10B, IFIT3, BICC1, INAVA, MYOF, DSE, OLFML2A, RBPMS, SLC6A3, TM4SF4, TNFRSF1A, PMP22, HSD17B2, ANXA10, GAREM1, TMEM176B, KLC2, TUFT1, OLFML1,
STC2, RAPGEF2, MT1E, FTH1, RET, EEF1A2, PCDH17, EPYC, TWIST1, TES, INHBE, NXN, MRPS2, ZNF395, S100P, PAFAH1B1, SAMSN1, FGFR2, ICAM2, MSLN, RGS13, EDN1, GRK5, RUNX1, PBX3,
SLC29A1, TNFRSF21, PON1, OXTR, COL3A1, COL6A2, ANOS1, APBB2, PON3, MFAP5, TIMM22, CD55, OLFML3, HOXD1, SUPV3L1, OSR2, SIK1, UBR4, ELAC2, TFAP2C, VGLL3
